Silenced gene: ZNF594
Species: Homo sapiens
Database: CM4AI KOLF21J CRISPRi Gene Perturbation Atlas, Harmonizome

Up-regulated genes (229):
RUNX3, PNOC, APEX2, TMEM88, WNT9B, LY96, LRRC31, P2RX1, CD28, ABCA8, GJB3, NOG, GNG14, PKP2, C2orf66, CNOT6, WDR87, ANXA10, LRCH4, GZMA, ZNF512, TMEM52B, UBE2I, FRMD5, GNAT2,
CLEC11A, UBA7, SLK, PSMD3, MEIG1, NUTM2A, DDTL, TUBB8, IFNL4, NECAB1, IL22RA1, KIAA1210, CD14, VSIR, OR56A5, TMEM275, SYT5, CHAT, GNRHR, ST18, AP4B1, MMP20, TSSK4, KRT86, MAFA,
SLC46A3, LSG1, IL1RN, HCRTR2, CELA1, FYB1, RXRB, CCDC181, MPL, SH3D19, LGALS12, IQSEC2, IL13RA2, MYH8, IL5RA, RHAG, RSPH4A, TUBAL3, CRHBP, GPR62, TMIGD3, CEP192, FPR2, IL6, MOBP,
CYP26B1, ZACN, CDC40, SLC30A4, CFAP107, WASHC1, PDIA2, IL27RA, SLC31A2, FMOD, OOSP4B, WFDC9, FAIM2, FAM90A26, DERPC, GRAP, DHX38, CCDC9B, PPP4R1, DLG1, TRIP13, RASD1, PAK1IP1, C1orf54, NEK10,
ZMYND10, PITX1, ARHGAP26, IL1R1, BCL11A, IFITM5, LGALS7B, BCL2L15, ESAM, H2BC7, SIGLEC16, P2RX6, C20orf204, EPX, S100A3, WFDC11, MAF, RLN3, CCN6, CLRN2, POTEF, SLC6A18, MB, ZNF502, AFG3L2,
PLA2G10, EPCIP, NQO2, RASSF10, NSF, MYOC, RNF148, ASIC4, CLEC5A, EVPLL, HHAT, KLF16, ADH6, QNG1, DPEP2NB, MOB1B, C1QL2, SPINDOC, SLC22A8, SLC10A6, SLC12A3, POU2AF1, P2RX2, BABAM1, PRICKLE4,
EPN1, EIF4E1B, SLC6A20, ACTC1, GAL3ST2, HOPX, PLET1, C2orf78, MUC13, PAGE4, HCRT, GSDMA, UGT2A1, PELO, TGM3, SPAM1, KCNS2, ARL14EPL, ATOH8, SLX4IP, TREH, SLC26A1, EMCN, PDE7B, TMPRSS11A,
FOXJ3, CCL17, FRMPD1, KCNS1, VWA3A, AGMO, LAMTOR5, FOXR1, MDFIC2, HEG1, GABRA4, SH2D7, DNTT, BHMT2, SIGLEC1, VCX, PIWIL1, RAB7B, TFEC, SLC5A8, PLA2G2F, AMY1A, H2BK1, SCAF11, TOMM20L,
MAGEA12, GCSAM, PATE4, ETV7, ZNF423, AGR2, EHD3, GIPC3, KLRC2, VWA5B2, H3-5, CHI3L2, KRTAP5-10, C7orf57, AP1S3, GALNT5, TMEM132E, INHBC, TRH, NOVA2, TAS2R3, AMPD1, MCCD1, COL19A1, TMPPE,
LAPTM5, UNC5C, SFTA2, ADAM20
